Set: CPC006 A375 24H-b675700.cdx-0.04
Species: Homo sapiens
Database: Enrichr library LINCS L1000 Chem Pert
Set type: genes differentially expressed after treatment with a drug or compound
Resource: https://clue.io/

Up-regulated or higher (182):
CFH, RTN3, DTNB, DNMT1, TBC1D1, EXOSC4, HOMER2, DICER1, CXCR4, PRR14L, GMFB, KBTBD2, BSPRY, MPZL1, HLA-DRB4, MOG, GTF2H2B, COPS7B, INTS1, IPPK, PKP3, COPS8, ACAA2, NREP, NPHP4,
ALDOB, AURKA, CHD1L, FOXRED2, AGO2, CDHR1, CCDC91, MIS18A, ADCY9, CXCR5, SYNGR3, PNLIPRP2, CAPN11, TADA3, BRD3OS, ATP1B1, PRKAG2, PMAIP1, ARHGAP12, FAM234B, CPOX, YIPF1, APOE, TP53, CGA,
IGHM, FAM131B, WASHC3, MLN, GFUS, YIF1B, KIAA0894, APMAP, CCDC144A, NR3C1, PLA2G2E, MVB12B, CDH3, CAPG, IL16, PCNA, LAP3, ENDOU, FSD1, OAT, DDX28, CCL25, LOXL1, ASRGL1, CLCNKB,
TAPBPL, CCND1, ENPP1, ADRA2C, DTNA, RBKS, TGM3, MYCBP2, HSP90B1, ITGB5, AQP1, LIMCH1, CAST, P2RY13, EPS8, TXNRD1, NPRL3, ETV2, COL1A1, UBQLN2, IVD, HUNK, ITGB1BP1, SOS2, IGHMBP2,
RNF19B, CCKBR, FBXO24, ADCYAP1, RGS9, TOB2, HNF4G, TAX1BP1, DYNC1LI1, MAU2, DTL, YME1L1, APOOL, PDLIM4, TGFB2, EP300, NR0B1, HADHA, UBR7, NR0B2, NUSAP1, CLN3, VCAM1, CD81, MLEC,
NRXN3, CALM3, IGLV6-57, BTBD7, EDEM3, XK, BTF3P11, TNK2, ITPR1, TJAP1, CRELD2, TBX10, CLEC11A, THY1, PTK2B, CMAS, FUT1, KLK8, FZD3, MAPK1IP1L, HSPH1, ADRA1A, CNTNAP2, INF2, CACNA1G,
SMC1A, FAS, LMX1B, NPBWR2, PPFIBP1, NPM1, HAVCR1, HUS1, HACL2, ZFAND5, DYNLT3, FSCN1, CDC14B, C5, HMBS, ANKRD12, CREBL2, IFNA2, AMZ2, TBC1D9B, ACD, KLHL27, TBC1D13, MARS1, CALCRL,
ZNF586, TLE4, MPP3, COL4A3, PMP22, ITGB6, NPAS1

Down-regulated or lower (235):
CPNE6 CRNN GOLGB1 PIGB ZNF821 CALD1 DDR2 AQP1 C2CD2 ASS1 CTAG2 FXR1 LSR BTN3A1 SLC75A1 CNTLN HIPK3 CD69 CLDN18 KIFBP PIP4K2B EVX1 NIBAN1 APAF1 AICDA
HROB CLIC4 CEP72 EBP GTF2A1 MSH6 KYAT3 PUM2 CTNNA1 CDK10 ELMO1 GRB10 CIAO1 CDKL5 EMP1 CCDC40 TIMM17B HBB SHB NPRL3 CYLD RADX CD27 OXSM DPYD
OXCT1 HDLBP DCK TNFSF10 AP4S1 CA14 ABCC8 ANXA2P3 AKT1 ABHD5 BOP1 PTK2 POP4 AP1S2 ZNF862 ST3GAL5 CLEC5A DEGS1 BABAM2 COL5A1 ARID1A BRCA2 AASDHPPT LRRC41 ALDH6A1
MYL9 IKBKB ADCY2 NENF ATF7IP NMT1 CDKN1C FAM149B1 RETREG2 ACSBG1 ARTN CES3 APPBP2 PUF60 HPN DNAJC4 GRK3 FDFT1 KCNN2 BRIX1 FH MPC1 CCDC28B GFI1B DENND3
ECM1 SKP1 CCDC33 ARHGAP25 DNAH3 COPE RPL23AP7 ATP5MJ HSD17B12 CSTF1 DLD COL11A1 NR2F6 CASP6 COL4A6 EGFR INPP1 CD47 CORO1A FXYD6 H1-1 STAMBP NT5DC2 ERG RAB27A
FGFR1 CDKN2D CAPRIN2 CIB2 CHRNA4 STAT5B DUSP3 CLN3 LINC00574 GH1 BCAP29 H2AC8 CD68 ASB1 AP1S1 ABCD1 LINC01565 MYDGF DYRK1B ACKR4 GZMH BLNK HGF EHMT1 GGA1
H2AZ2 ATP8B2 CCZ1 ARFRP1 PTBP2 CHIC2 RPS6KA1 PSMG1 BLOC1S1 ELF4 FERMT2 COL10A1 IHH RPN1 CADM4 ECEL1 PSME2 MARCKS PRKACA ESRRA RUVBL1 DHRS7B CD86 AKAP9 C2
KIF14 ATP8B4 BCLAF1 CD84 SPRING1 DAXX RC3H2 DHRS2 CD55 ADO ARF1 ATP6V1D CSPG4 HLA-DRA BLCAP NOP14-AS1 PACSIN3 CYP1A1 CDC14B ATP5PD CALM3 FXR2 CDC42SE1 BNC1 CPSF7
TSPOAP1 CYP2D6 EVA1B B4GALT7 CALM1 CEACAM5 ARHGAP33 CABP1 CEP57 ATP7A DDR1 ASAP3 HLA-DMA DMPK HFE KDSR PTPN1 FLAD1 HESX1 SHC1 PEBP1 COPB2 COL16A1 CHL1 GATA3
AMBN RPS6 TNFRSF4 GCAT PCM1 ADGRB3 NTRK2 DCP1A TEDC2 EFNA4
